Gene list: Project names sequences primers used, PMC7053339 (Table1)
Species: Homo sapiens
Database: Enrichr library Table Mining of CRISPR Studies
Study: PMC7053339
Set type: hits from tables of published CRISPR screens

Genes (12):
IL1B, ADAMTS5, IL6, MMP9, MMP3, MMP13, CCL2, ADAMTS4, NGF, ADAMTS7, RUNX2, ADAMTS12
